Gene set: BRD-K23585987
Species: Homo sapiens
Database: Harmonizome dataset LINCS L1000 CMAP Chemical Perturbation Consensus Signatures
Set type: small molecule perturbation
Association: gene-small molecule associations by differential expression of gene following small molecule perturbation
Measurement: gene expression by L1000 assay

Increased expression (272):
PIP GRK4 PCDHB1 RNASET2 RPL6 MLEC TOMM20 ARSD CYP26A1 GPR75 PROP1 SLC29A3 PDIA6 BTNL2 LPO HLA-C NRXN3 EZR DNAH2 TAS2R7 CSNK2A2 HLA-DQA1 CST5 H2BC5 NUCB2
MDN1 LGMN ZNF682 MCCC2 FIG4 FAT1 CASR TNFSF15 CER1 PIGT SEC14L1P1 MBTPS1 ATP2C2 PIP4K2B UFC1 EIF4G2 TSPY1 FRMD4A PLOD3 SYBU SCAMP3 TMEFF1 CADM3-AS1 IFNA17 MYH15
PABPC1 IQGAP1 RHBDL1 LINC01278 SCIN UNC13B SERHL2 YWHAB SIDT1 NONO GNAT2 HLA-DQB2 PCNX2 ITGA10 PABPC4 NIPAL3 F8 GOT2 TSPO BPY2 POGK ARF1 STEAP3 CLN3 MAN2B2
SHTN1 TTC39A ATF6B PTGES3 DLX4 WNT16 CNTN2 ACADL PBX3 LRPAP1 KRT76 TRPV1 TMBIM6 ADAM20 RBM39 CWC25 ALDH3B2 HLA-B ELOVL5 YWHAZ KCNJ14 TPD52 CRKL LRAT MYBPC1
TADA2A HLA-F SLC9A7 NXPE4 BTBD18 AKAP6 RPN2 ZC3H7B MED12 EP400 TNNI3K PABPC3 LPAR3 TMEM120B EFHD1 SEMA6D TNR GOSR2 RPS4X TOX DOP1B DHX8 MAPRE2 SLC6A16 SLC13A3
PHAF1 SEL1L3 MAP2K6 ME1 PLEKHB1 CDHR1 ALDH18A1 NFE2L1 TNK1 HERC2P3 STX3 PLOD1 TRPM6 LINC01963 NAIP PPME1 GJB4 PPT1 ASTN1 USP24 RND2 RPL31 CNGA3 IVNS1ABP COLGALT2
AGMAT CUBN ACACA NRCAM CACNA1I ENTREP1 PSG9 GPD2 RASGRF1 TAF6L ESRRG MPO ECH1 ZNF195 PLEKHA8P1 CDK2 MTNR1A PTMA RNF38 GH1 CYP2J2 HNRNPU MON1B ITPR2 FOXH1
NUCLEOLIN SF3B1 PGAP1 C22orf46P THRAP3 HSD17B3 MBL1P ALDH5A1 CD59 POMT1 CLCN2 CBX1 DCHS2 MAGED2 NR4A2 TMEM243 AFAP1 TBC1D1 BCLAF1 DHTKD1 ZNF669 TMEM53 HMBOX1 CST6 ARHGAP32
DST MYO9A BMP4 NCAPD2 ACLY COG7 RANBP2 CNR1 ADAT1 SDCBP SP140L TET3 UBE2C SNORA21 ASAP3 NPLOC4 GPRC5D PRR4 KIAA1549L ZNF778 HTATSF1 CFAP74 ACO2 TUFM ST8SIA2
TNPO1 DPP3 AP2B1 ZNF335 PRPF8 SEPTIN4 ADCYAP1R1 AP3B2 JPT2 GRB10 NACA TFCP2L1 CD72 LRRC8B SDHA TRH RNPEP RHOBTB3 LAS1L LIMCH1 LHX2 CNPY3 KIF21B GDF3 CD5L
TEX13B SERPINI1 CAV1 KLHL3 TCP1 OR52A1 SH3TC2 ATP1A1 CCDC22 FKBP4 SPTBN5 H2AP MAS1 KCNC1 HSPB1 TMED10 CREB3L2 SNX29 SNRNP200 MCPH1 P2RX7 DPYSL2

Decreased expression (238):
RPS15A, ATF5, SNRPF, RPS21, CCN4, UFSP2, AQP9, RPS27A, ATP5F1E, PKIG, ZNF148, HNF4A, TEX30, CEL, HTR2B, CXCL3, MRPL46, AKR7A2, RPL22, PPCDC, CCL11, DUT, CEP63, WNT2, BCL2A1,
PDXK, DCN, C5AR1, DDIT3, RASGRP2, ISLR, CRBN, DTWD1, HSD17B11, CDC45, DUSP7, ADAM8, ARHGAP6, COPS7A, PSMA4, PPBP, MLH3, KRAS, GNA12, C1orf174, MMP1, VCAN, PPIC, RAB23, ESF1,
KATNBL1, SMARCE1, MEOX1, CXCR2, PUS3, EPHB4, STAMBP, HSD11B1, ERG, ZWINT, POGLUT2, ADGRG3, HPF1, RNPS1, KYAT3, PTGS2, NDUFC1, SNX2, RASSF9, POP7, NSUN3, XPA, CYTH3, PTS, IKBKG,
TNFAIP6, COL5A2, LST1, STEAP1, ATP5MJ, DYNLRB1, IL26, MICAL2, CCNB2, TIMM9, VNN2, SPON2, EIF4E2, UTP11, THOC7, BEX3, MAGOHB, EMILIN1, RBMX2, NADK, PSD, BASP1, SPX, TIMM13, BTBD1,
TRAPPC3, TPD52L2, SVIL, SNAI2, MRPL40, LAMC2, CAMKK2, EGFL6, LRRC17, COL15A1, WASL, PTRH2, C1D, NR1D2, TIPIN, RPS3A, MAPKBP1, TBL1X, EDNRA, USP32, XYLB, SFRP4, C1QTNF3, MMP2, FIS1,
ANAPC10, DSC2, EBNA1BP2, DHRS1, USP8, RALA, MMP12, SCAND1, MED27, ZNF512B, COL16A1, SMC4, NOL11, NSL1, USP16, ZNF185, HEATR3, ITGB3BP, GUCY1B1, STAG2, LSM4, ASGR1, RAB8B, FKBP14, MSL1,
TMEM184C, COL3A1, PDLIM2, MRPS11, DERA, TM4SF20, SORD, TSNAX, SPARC, EXOC6B, TM4SF4, UBP1, RAG1, RPP38, TSFM, MRPS31, CANT1, HOXD9, SLC25A17, KIN, ARID4A, THBS2, ZNF444, LMCD1, MNS1,
SNAPC1, ITPA, ERH, GPR162, AP5S1, FAM153A, SRPK2, FAM162A, CRYGB, STOML1, ATP5F1D, ARL4A, B4GALT2, CNTN1, UTP14A, UQCR11, ZNF12, PLS1, UEVLD, TUBB1, PRMT2IP, DCK, MFHAS1, APOA1, RWDD1,
KCNJ15, GEMIN2, SNRPD1, TIMM8B, CSGALNACT2, DYNC2LI1, SKI, TMEM106C, FERRY3, BARD1, CYP7A1, CIRBP, NPAT, CTBS, SFN, GALNT1, LIN7A, OSGIN1, SEC61G, IL1B, ATP5PO, CCDC59, MFAP1, THYN1, TIPRL,
SNAPC5, ZDHHC18, AURKAIP1, NLRP3, BAAT, ZNF267, CIAPIN1, ASIC4, HMG20B, NBN, CXCL6, LUM, GEMIN6
